Organism: Mus musculus
Source: Enrichr library Microbe Perturbations from GEO
Set type: genes differentially expressed after infection
Resource: http://www.ncbi.nlm.nih.gov/geo/

Up-regulated or higher (372):
Ndufc2, Lgals3, Glrx3, Eif3m, Myo1f, Isg20, Vps29, Clec7a, Cstb, Itga1, Retnlg, Clec4n, Sar1b, Tgfbi, Ifi27l2a, Psma6, Nme2, Psma3, Ctsk, Cd68, Psme2, Csnk2b, Rpl27, Thy1, Spp1,
Psma5, Ccl5, Clec4a3, Ms4a6b, Ctsc, Rpl9, Ndufs4, Cyba, Psmb8, Psma7, Prps1, Tmem14c, Golt1b, Psmb7, Atp5mc2, Nkg7, Tmem254, S100a9, Leprotl1, Slc25a5, Itgae, Psap, Sec11a, Bcl2a1d, Ndufb6,
Sec61g, Cript, Ifi30, Chil3, Slc6a6, Rnasek, Plac8, Atp5me, Ctsl, Rpl17, IL1F9, Mpeg1, Fau, Cd8a, Ctla4, Anxa2, Il1rn, BC021614, Il18r1, Med10, Vamp8, Fkbp2, Cd44, Cd52, Ccl3,
Uqcrh, S100a4, Cd8b1, Cstdc4, Creg1, Cst7, Atp5f1e, Atp6v0d2, Atp5pd, Ctsh, Hmgb2, Prdx1, Mrpl41, Map1lc3b, Atp6v1f, Ccdc80, Plbd1, Fcgr3, Tmbim4, Fcgr4, Lipa, Mir682, Olr1, Slfn2, Arpc3,
Cmc2, Cd3g, C3, Fcer1g, Psma4, Areg, Jaml, Arpc5, Ssr4, Timm23, Rps27l, Ccr5, Cox17, Thoc7, Nabp2, Tstd3, Gla, Hexb, Psmb9, Ear10, Adam19, Soat1, C3ar1, Ctsb, Asah1,
Anxa4, H4c6, Klrc1, Grina, Cox4i1, Apoe, Supt4b, Igbp1, S100a11, Slc20a1, Lat, Il1r2, Ifitm1, Tomm20, Id2, Icos, Arln, Gm5148, Ifng, Gm6195, Hsbp1, Prdx2, Cnih4, Tmed2, H1f2,
Cox7a2, Cd28, Mapkapk3, Ciao2a, Mmp8, Ubl5, Havcr2, Ctsw, Cd84, Clu, Ms4a4b, Rps12, Krt18, Cd3e, Snap23, Egr2, Dad1, Rab8b, Pnp2, Spcs3, Zfp1003, Selplg, Txn1, Emg1, Cd3d,
Anxa1, Mmp12, Ndufa2, Ptgs2, Malsu1, Ccr2, Litaf, Ctsd, Il1b, Ost4, Cd226, Cops9, Ccl17, Ctsz, Rgs1, Ccrl2, Cldn25, Cd48, Ahsp, Capg, Rpl41, Gm10684, Aif1, Rgs16, Tomm7,
Cd63, Tra2b, Sirpa, Ccl6, Tfec, Nus1, Lilrb4b, Fuca2, Lgals1, Clec4d, Tgtp1, Cybb, Gm2026, Rnase2a, Gpnmb, Mrps21, Atp5if1, Mrpl33, Dynlt1a, Tmem50a, Cox5a, Gzmb, M6pr-ps, Coxfa4l3, F11r,
AI607873, Itgax, Ifngr1, Atp5mj, Ccl9, Serf2, Lpl, Srp14, Ms4a6d, Dab2, Pglyrp1, Alg5, Ndufb9, Ms4a8a, Wfdc21, Unc50, Ndufb7, Mrc1, Tigit, Ftl1, Ms4a6c, Sem1, Cxcl9, Dnajc15, H2-M2,
Dpy30, Klra2, Xist, Casp1, Rps24, Themis, Ndufa1, Cxcr6, Anpep, Ly6c1, Cox6b1, Ctla2a, S100a8, H2az1, Ssr2, Crot, Spcs1, Vamp4, Lyz2, Alox5ap, Slc25a4, Csf3r, Fabp5, Rps23, Gpx1,
Dbi, Ebpl, Rtn3, Cox6c, Epsti1, Pomp, Bcl2a1c, Tlr2, Itgb1, Fgl2, Ca4, Elob, Clic1, Cox7c-ps1, Stk39, Pdcd1, Atp5mf, Rpl32l, Psma1, Pfdn5, Csf2rb, S100a10, Cd96, Fxyd5, Igf1,
Slc7a2, Cdh1, Mcemp1, Ppt1, Ptpn22, Lilrb4a, Rbx1, Jchain, Crip1, Atp8b4, Tbca, Rpl34-ps1, Gzmk, Rpl24, Wfdc17, Gm14430, Trav12-2, Anxa5, Cfb, Ssr3, Ostc, Pdcd10, Gng10, Ctla2b, Etfb,
Slamf7, Atp5mk, AW112010, Psmb4, Cst3, Glrx, Cox7b, Psma2, Cxcr2, Micos10, Plet1, Lamp2, Ly6a, Bola2, Lgmn, Ctss, Cxcr3, Trgv2, Gyg1, Mir692-1, Ear2, Msr1, Grn, Bcap29, Bcl2a1a,
Cd9, Ear12, Gatm, Eapp, Atp5mg, Plaat3, Pld3, Brk1, Rpa3, Atox1, Gpr171, Mien1, Srgn, Atp5pf, LOC100038947, Ms4a7, Krtcap2, S100a6, Psmb6, Commd6, Mindy3, Hcst

Down-regulated or lower (228):
1110059E24Rik Iglc3 Acbd3 Add1 Add3 Adgre5 Akap8 Akt3 Aldh1a1 Alox15 Anp32a Anp32b Anp32e Arhgef1 Atp1b1 AY036118 Bank1 Baz1b Bcl11a Bcl2 Bclaf1 Bpifa1 Bpifb1 Bub3 Calcrl
Cbr2 Ccdc38 Ccm2 Ccnd2 Ccr7 Cd19 Cd22 Cd24a Cd2ap Cd37 Cd55 Cd79a Cd79b Cd81 Cdh5 Cgnl1 Chd1 Chd2 Chd4 Clca1 Clk1 Clk2 Cxcl13 Cxcr4 Cyp2f2
Dctn5 Ddx21 Ddx5 Ddx6 Dgka Dgkd Dnaja1 Dnajc7 Dusp10 Ebf1 Eef1g Eef2 Ei24 Eif4g2 Eif5 Elk4 Epas1 Ets1 Ezr Fam3c Fbl Fcer2a Fchsd2 Fcmr Fkbp4
Fmo1 Fosb Foxn3 Foxo1 Foxp1 Frat2 Gatad2b Atp6-ps Gm12191 Gm15466 Gm5643 Gvin4 H2-DMb2 H2-Ob H2ac25 Hba-a1 Hbb-b1 Hbb-bt Hey1 Hhex Hnrnpa1 Hnrnpa2b1 Hnrnpd Hnrnpf Hnrnph1
Hnrnpu Hnrnpul2 Hpgd Hsp90aa1 Hsp90ab1 Hspd1 Idh3g Igfbp4 Igha Igkv1-135 Igkv6-23 Ik Ikzf1 Il6st Itga6 Jak1 Jun Kbtbd11 Klf2 Klf7 Lbh Lef1 Lsp1 Ltb Map3k1
Mark2 Mdm4 Med13 Mef2c Mir207 Mir703 Ms4a1 Msn Mtss1 Myc Ngp Nol8 Nop53 Nudc Nxf1 Ogfrl1 Pabpc1 Pax5 Pdcd4 Pdrg1 Plcg2 Plk2 Pou2af1 Ppp1r15a Ppp1r9b
Prg4 Psme3 Ptma Ptp4a2 Ptp4a3 Rag1 Ralgps2 Rasgrp1 Rasgrp2 Rbm17 Rbm25 Rbm5 Reg3g Rel Rhoa Rhob Ripor2 Rpl4 Rpl8 Rps15 Rps2 Rrs1 Rs5-8s1 S1pr1 Samd9l
Satb1 Scarna17 Scd1 Scgb1a1 Scgb3a1 Scgb3a2 Selenow Sell Serbp1 Serinc3 Sesn1 Sfpq Sftpa1 Sftpc Sh3bp5 Shisa5 Slc25a37 Smurf2 Snora44 Snora5c Snord14e Snord32a Snord49b Snord82 Snrnp70
Spop Sptbn1 Srsf5 St6gal1 Stip1 Strbp Swap70 Syk Tcf7 Tmem11 Tmem243 Tmem39a Tmod3 Tnfrsf13c Trp53 Tpr Tsc22d3 Tuba1a Tubb2a Txk Txnip Vezf1 Wdr43 Wfdc2 Ythdc1
Ywhaz Zbtb10 Zfp36l1

Gene set: Influenza A_mouse_lung, 9 days post-infection_GSE57452_microbe:315
Study: GSE57452
